Organism: Mus musculus
Source: Enrichr library RNAseq Automatic GEO Signatures Mouse
Set type: genes differentially expressed between conditions of a GEO RNA-seq study

Up-regulated or higher (250):
4921528I07Rik, A730049H05Rik, Abca13, Abcb1b, Acod1, Adar, AI607873, Akap12, Alpk1, Ampd3, Ankdd1a, Aoah, Hap1, Apobec3, Apol9b, Apold1, Arid5a, Art3, Azi2, Bcl3, Birc2, Birc3, Ca13, Casp4, Ccdc25,
Ccrl2, Cd14, Cd274, Cd300lf, Cd33, Cd40, Cd47, Cfb, Ch25h, Chmp4b, Cirbp, Cish, Clec4e, Cmpk2, Csf1, Csrnp1, Ctps1, Cxcl10, Cxcl2, Daxx, Ddx60, Dennd4a, Dhx58, Eif2ak2, Fap,
Fbxl5, Fmnl2, Fnbp4, Fosl2, Fut2, Gbp2, Gbp3, Gbp5, Gbp9, Gch1, Gem, Gm15737, Gpr31b, H2-Q10, Hcar2, Hck, Helz2, Herc6, Hif1a, Icam1, Ier3, Ifi204, Ifi205, Ifi209, Ifi211,
Ifi35, Ifi44, Ifih1, Ifit1, Ifit2, Ifit3, Ifit3b, Igsf6, Ikbke, Il10ra, Il15ra, Il18rap, Il1rn, Inhbb, Irak3, Irf7, Irgm1, Isg15, Isg20, Itga7, Klhl6, Lacc1, Lcn2, Lcp2, Lgals3bp,
Lilrb4b, Lipg, Litaf, Ly6i, Malt1, Mamstr, Map3k8, Mefv, Mmp14, Ms4a4a, Mt1, Mt2, Mx1, Mx2, Mxd1, Myd88, N4bp1, Nampt, Nfkbia, Nfkbie, Nfkbiz, Nlrc5, Nod2, Nr1d2, Nuak2,
Oas1a, Oas1g, Oas2, Oas3, Oasl1, Oasl2, Ogfr, Or8b53, Osmr, Parp10, Parp12, Parp14, Parp9, Pcgf5, Pde4b, Pfkfb3, Phf11d, Pik3r5, Pim1, Pira1, Pirb, Plek, Plscr1, Pml, Ppa1,
Psmb10, Pstpip2, Ptafr, Ptpn1, Rasa4, Rbm3, Rcan1, Relb, Rhoc, Rhou, Rigi, Riok3, Ripor2, Rnd1, Rnd3, Rnf125, Rnf149, Rnf19a, Rnf19b, Rnf213, Rsad2, Rtp4, Saa3, Samd9l, Sbno2,
Sdc4, Sele, Selp, Sema4c, Serpina3i, Serpina3n, Spic, Serpine1, Slc13a3, Slc24a1, Slc25a22, Slc26a4, Slc28a2, Slc39a14, Slc49a3, Slc6a14, Slc7a11, Slc7a2, Slfn10, Slfn2, Slfn4, Slfn8, Snx10, Socs3, Sod2,
Sp100, Sp110, Sp140, Sphk1, Sppl2a, Spred1, Spry4, Stat2, Stat3, Steap4, Stx11, Susd6, Syt12, Tap1, Tasl2, Tbk1, Tcp10b, Tdrd7, Tgm2, Thbs1, Tifa, Timp1, Tiparp, Tlr2, Tnfaip2,
Tnfaip3, Tnfrsf1b, Tnip1, Tor1aip2, Tor3a, Trafd1, Trem1, Trim12a, Trim21, Trim30a, Trim30b, Trim30d, Ttc39b, Tuba1c, Uba7, Upp1, Usp18, Vcan, Vmp1, Xaf1, Zbp1, Zc3h12a, Zc3h12c, Zfp46, Znfx1

Down-regulated or lower (250):
Zmym1, Aktip, Mcee, Synm, Kcnk3, Sema6a, Wdr6, Ahdc1, Sox18, Lbh, Ank3, Sox13, Tspan18, Nova2, Zfp14, Sgsm2, Ubqln4, Zscan26, Arrdc3, Stmn2, Trim32, Thap2, Syne2, Pomt1, Akap8l,
Acacb, Impdh1, Sh3tc2, Bicd2, Glp1r, Ptch1, Mcf2l, Aldh7a1, Btbd3, Cdk19, Pkd1, Pomgnt2, Pdgfd, Epb41l4b, Zfp532, Myo5c, Pdia4, Fgd5, Fgf7, Mapt, Pex6, Fat3, Plekhg5, Cbx6, Trim3,
Abhd14b, Grb10, Fam193b, Sned1, Aldh4a1, Stard9, Il17rd, Amph, Rasgrp3, Map3k4, Rasgrp2, Efnb2, Atp6v1c2, Notch4, Coxfa4l2, Ago1, Egfl7, Ripply3, Bmp3, Bcl9l, 2510009E07Rik, Amt, Acp6, Sec14l1, Zfp366,
Kmt5c, Zfhx2, Gfra2, Klhl13, Cnst, Ophn1, Osbpl6, Fam171a1, Zfp882, D2hgdh, Fam13a, Hmgcll1, Ttc3, Exosc7, Kctd21, Disp2, Best3, Fam120c, Fam174b, Cdpf1, Sigmar1, Chordc1, Mkks, Mphosph9, Nipal3,
Ppm1f, Zfp219, Kcna2, She, Usp46, Thbd, Tmem94, Pcdh1, Ecm2, Mtmr4, Fmo5, Josd2, Atp1a2, Dipk2a, Gprasp1, Abca9, Rassf3, Ncbp2, Fkbp4, Ushbp1, Ints3, Oma1, Kank4, Stard8, Tln2,
Nbeal2, Adra1a, Icam2, Dcun1d2, Clec1a, Snx21, Nptx1, Irs1, Adgrl1, Sema3g, Jag2, Maz, Dynll1, Pja1, Mylk, E2f6, Fhdc1, Fam13c, Sh3glb2, Adrb1, Prkcz, Nqo2, Gata2, Jcad, Tie1,
Tmem44, Mib2, Arhgef28, Six5, Cbr1, Ulk2, Pds5b, Fam181a, Prickle1, Rarg, Tmtc2, Lclat1, Banp, Aldh3b3, Gtf2i, Atpsckmt, Prmt2, Sh3d19, Grb14, Afg1l, Kcnk2, Dnaaf9, Bcl7a, Inppl1, Gtf3c1,
Prr12, E130308A19Rik, Kifc2, Hspa1b, Tgfb3, Mrgprf, Pknox2, Miga2, Mettl8, Pcdh18, Anp32a, Bmal1, Hsph1, Ogt, Ncald, Arhgef38, Aass, Thsd1, Slc5a12, Pllp, Arl4d, Fam50a, Cep250, Card10, Abcb8,
Zfta, Zfp704, Smarca2, Zfp74, Cat, Hoxa3, Arhgef10, Oxct1, Akr1e1, Gprin3, Chd3, Kif26a, Syde2, Kif3c, Myct1, Kdr, Mfng, Sox17, Acoxl, Bmp6, Spon2, Ttl, Hmgcs2, Gja5, Csad,
Pcdh12, Arhgef15, Samd12, Ppfibp2, Calcrl, Ptgfr, Ppp1r16b, Serpinh1, Plcb1, Nacc2, Hmcn1, Ocel1, Mturn, Lrat, Tmem260, Ahcyl2, Rtkn2, Nedd4, Clec9a, Ankrd27, Cracr2b, Phkb, Palmd, Homer3, Adgrg6

Gene list: Response Lung Baumannii Infection GSE143597 1
Study: GSE143597
